KDM2B OE MOUSE GSE34691 CREEDSID GENE 607 DOWN
Mus musculus (genes given as human orthologs), ChEA3 benchmark signatures

Content: genes that go down after a single transcription factor is knocked out, knocked down or overexpressed (GEO study)

Genes (220):
ROBO1, AP1S2, ERMP1, UBQLN2, PLOD3, C1GALT1, FST, SLC1A6, SMOC2, KAT2B, CARNS1, VEGFC, SPP1, ARHGAP24, OXSR1, ENDOD1, GALC, ADAMTSL5, DKK2, PREX2, GARIN1B, IER3, TIFA, LBH, FLT1,
TMEM171, COPA, LRCH2, CCN2, RGS2, BMPER, LCORL, PTPRG, TTC9, DIPK1A, PEAK1, FOXN3, CHN1, MOGAT2, ANG, RGS4, CHST2, FAM43A, BRINP1, RRM2, OGFRL1, OTUD1, MFAP3L, RASSF1, TMED3,
PTCHD4, WNT5A, PDIA5, PRSS35, TGFB2, ADGRF5, MBOAT2, PCOLCE2, CLPTM1L, MSMO1, SLC6A17, PRICKLE1, FOXC2, CDH2, STC2, TMEM60, BHLHE41, LPL, FAT1, NAF1, TXNDC12, MINDY3, NOX4, SYNPR, CAP2,
SC5D, DUSP1, DDHD1, CITED1, ADM, HEXA, INSIG1, LDLR, TLL1, CGNL1, LMTK2, PLCB4, LTBP2, LPIN3, SH3RF2, MAPRE2, MAFF, SEMA3C, PTPRM, DLK2, TFPI, CRIM1, ENPP2, ZDHHC2, LRRC8B,
POLE2, MESD, PKNOX2, MPP7, TENT5D, ATP6AP2, LOXL1, ZHX2, CPEB2, SINHCAF, LAYN, SEMA3B, KRT19, RPS6KA5, FAHD1, LAMA5, TAGLN3, LRRC1, EPHA4, COL12A1, DUSP3, LYSET, APCDD1, FXYD5, ICA1,
COLEC10, UCHL1, EDN1, ARHGDIB, FEZ1, MFSD2A, EPS8, GNAO1, AKAP12, DUSP16, CHST7, TXNDC16, SORT1, DYNLT2B, BTBD3, TNFRSF21, SCARA3, GASK1B, NECTIN2, BICD2, TEC, GPNMB, NEO1, RUNX1T1, RASA2,
SCARB2, ATRNL1, PSMD10, USP49, CSPG4, MKRN3, IFIT2, MTUS1, MCAM, EBF1, PXDC1, BEND6, ETV1, FGF9, AFF3, NAP1L2, DUSP6, TSLP, FAM20C, CHEK1, TUBA4A, RNF128, CTSL, COL11A1, SERPINE1,
MGP, PRR5L, KLHL2, XDH, CDYL2, VAV3, TRPC1, CD109, ABCB10, BMP2K, DENND5B, LIPG, EFNA5, MICU3, ST6GAL1, GNL3L, PBK, PXK, CNPY3, INHBB, PARM1, PFKP, RHAG, KDM2B, CAPN6,
SLIT2, PIEZO2, TNC, SERINC5, COL2A1, PDGFB, NPY1R, NT5E, CDH13, ADGRA2, PDGFD, MTHFD2L, BAIAP2L1, EFNB2, IDI1, ARMCX1, NEDD9, SRD5A1, MOSPD2, NID2
